Organism: Mus musculus
Source: Enrichr library RNAseq Automatic GEO Signatures Mouse
Set type: genes differentially expressed between conditions of a GEO RNA-seq study

Up-regulated or higher (250):
Fam107a, Lamc1, Tmod2, Ddc, Ctbp1, Itgad, Adipor2, Phyhd1, Strn, Zfp536, Nde1, Tacc1, Pptc7, Mast3, Cstb, Rtkn2, Wnt3, Errfi1, Gpt2, Arrdc3, B3galnt1, Camsap2, Ehbp1, Cnksr3, Rcbtb1,
Dennd5b, Tgfb1i1, E130308A19Rik, Spns2, Ppp2r3a, Ptpn11, Zfp276, Plagl1, Ercc6, Acaca, Csrnp1, Bach1, Sipa1l1, Nt5c3, Ankrd10, Armc5, Slc39a14, 9330159F19Rik, Amer2, Plin4, Smad3, Gli2, Lipe, Ankrd13a, Zfp365,
Adam15, Arhgap21, Smad1, Ap2a2, Kansl3, Daam2, Phf11c, Gpsm1, Zfand4, Usp2, Mink1, Mt1, Azin1, Smad7, Rcan2, Kcna2, Mobp, Zfp740, Arfgap3, Ocrl, Apbb2, Cab39l, Zcchc2, Wbp1l, Klf9,
Arl4d, Kdm4a, Plekhf1, Csnk1g3, Sack1d, Atosa, Rab31, Mat2a, Fbxo21, Hdgfl2, Ptprj, Sh3bp2, Bcat1, Epb41l4a, Kcna1, Otud7a, Vav2, Map7d2, Lzts2, Nfkbia, Erlin2, Cdr2l, Cxcl12, Scrg1, Klf15,
Tubb3, Per1, Marchf1, Mrtfb, Arid5b, Rhoj, Plpbp, Dmxl2, Xk, Zfp281, Vangl1, Rsrp1, Shcbp1l, Actn1, Sgk1, Rinl, Ctdspl, Tmem268, Spsb1, Znfx1, Jade2, Rnpep, Endod1, Pla2g3, Stxbp3,
Cdkn1a, Hnrnpl, Hipk1, Muc1, Fkbp5, Sh3rf1, Phactr4, Dicer1, Tns2, Sulf2, Tnik, Tef, Ubxn7, Fbh1, Rapgef2, Zfp788, Zbtb7b, Lrrc8c, Sbf2, Ddit4, Pdk4, Mecp2, Sgk3, Rhou, Nt5dc3,
Snx24, Ank3, Mafk, Emilin2, Adss1, Cyria, Ncbp1, Rasl11b, Ptpdc1, Polr3e, Mideas, Dok7, Lpar6, Sycp2, Enah, Hivep2, Pgbd5, Dbndd2, B3galt5, Sult1a1, Kndc1, Fnip2, Irf2bp2, Tma16, Hif3a,
Atl1, Tob2, Lrrtm3, Dmrta1, Ank1, Zswim5, Fsd1l, Slc6a8, Ikzf2, Tmem229b, Tspyl2, Synm, Zbtb16, Pdxk, Nav1, Ssh2, Stk39, Fzd7, Ada, Mxd4, Fyn, Ehd1, Sec24d, Ppp1r13b, Tafa5,
Apcdd1, S100pbp, Plat, Htra1, Inpp5j, Mtmr2, Cnot10, Aff1, C2cd2, Ldlrad4, Setdb2, Lrrc8a, Carhsp1, Gpd1, Zfp696, Klf13, Unc5c, Pnpla2, Trappc13, Actn4, Smox, Pcdh11x, Rttn, Itpk1, Mgat3,
Tmsb10, Dmpk, Socs6, Mims1, Sh2b2, Pxylp1, Slc6a1, Phactr3, Mad1l1, Garnl3, Ell, Nrxn2, Kcnc3, Slc25a13, Arrdc2, Ankrd16, Cdc37l1, Fam117b, Bcl2l1, Nav2, Rhpn2, Ncor2, Mns1, Mtcl2, Dclre1b

Down-regulated or lower (250):
Rasgef1b, Wnk1, Zfhx2, Afap1l1, Hsph1, Fam13c, Gm21663, Dusp16, Pdia3, Nuak1, Bcor, Ksr1, Speer4a3, Arl2bp, Cttnbp2, Lypd6, Ppp1r21, Rasgrp3, Zmiz1, Lrrtm2, Mtus1, Caskin2, Depdc7, Zfp462, Hsp90aa1,
Atp8b1, Insc, Frmd4b, Gm10220, Frmd8, Ttll5, Spata2, Klf3, Stard9, Usp31, Kif21b, Prickle1, Phlda1, Pak5, Hs3st1, Fgfrl1, Mcam, Erbb3, Elovl7, Map4, Rtn4, Manf, Sv2c, Src, Sall1,
Sh3d19, Slc5a3, Ahsa2, Zfp706, Gm21680, Jph1, Synj2, Tcf12, Vldlr, Rnf220, Trim36, Abhd5, Sdf2l1, Map4k4, Sytl2, Evi2a, Zfp638, Arhgef3, Chdh, Shroom2, Qki, Chordc1, Mitf, Jarid2, Usp6nl,
Phyhipl, Fbxo32, Gramd1b, Tbc1d30, Arc, Ugp2, Bcl9l, Mtmr4, Zfp579, St3gal4, Trp53bp2, Sema6d, Utp14b, Notch1, Ypel2, Sh3kbp1, AC123873.1, Zfp608, Map3k11, Kdr, Map6d1, Samd4, Aspa, Magi1, Dnajb2,
Tcirg1, Tppp, Apc, Ankrd28, Pde4b, Ctps1, Bcorl1, Nfix, Kmt5c, Ddit3, Nol4l, Rnf122, Mylk4, Gm21698, Prr18, Adamts4, Sema4c, Rubcn, AC244694.1, Nfat5, Hspa5, Eno4, Gng11, Kctd4, Stxbp6,
Arhgap33, Josd2, Pik3r3, Fgfr2, Gm18422, Fam53b, Tpst1, Xbp1, Ccser2, Mapt, Trim59, Pik3c2b, Gatm, Arap1, Hspa8, Hspe1, Tyro3, Bfsp2, Shtn1, Fign, Myh6, Dnajc6, Tmeff2, Ccp110, Cdh10,
Tmcc2, Dock10, Slain1, Fnbp1, Kcna6, Gm45062, Stip1, Cdh20, Ggct, P4ha1, Slc22a23, Pxn, Prox1, Gm1979, Pla2g4a, Foxn2, Chn2, St13, Sox2, Med14, Cep97, Calr, Hspa1b, Amph, H2ac25,
Rapgef5, Cdc42ep1, Siah2, Pde4a, Mpzl1, Nipal4, Mbnl1, Fbn2, Gm12577, Epha4, Creb5, Trpv3, Dll1, Etv5, Jun, Hsp90b1, Serpinb1a, Slc15a2, Rybp, Deptor, Eml1, Pdia6, Dnaja1, Sox10, Hspa4l,
Hspa1a, Ca2, Nkx2-2, Pcdh1, Speer4a1, Zfand6, Tcf7l2, Gab1, Lrrc4b, Srgap1, Tcf4, Plekhg1, Smurf2, Kdm6a, Apbb1ip, Micall1, Fam222a, Pdia4, AK010878, Hsp90ab1, Stox2, Prag1, Acsl3, Kcnj2, Mboat1,
Bahcc1, Tet1, Cald1, Ermn, Ypel3, Specc1, Inka2, Cxxc5, Rab7b, Xpo1, Creld2, Phldb1, Dab2ip, Timp2, Crybg3, Cdk19, Schip1, Tle1, Cacybp, Atn1, Pou1f1, Wipi1, Rere, Kcnk13, Hip1r

Gene set: Uncovers Robust Morphine Glia GSE118918 1
Study: GSE118918
